Cisplatin-2 mg/kg in Saline-Rat-Liver-1d
Rattus norvegicus, Enrichr library DrugMatrix

Set type: genes differentially expressed in rat or human cells and tissues after a compound
Resource: https://ntp.niehs.nih.gov/drugmatrix/

Up-regulated or higher (309):
Abhd14b Abhd8 Acaa1b Acadm Ace Acox1 Acp3 Acsl1 Acsm2 Acta2 Acy1 Acyp1 Adh1c Adh4 Adi1 Adss2 Agt Aif1 Ak3 Akap4 Akr1d1 Akr7a3 Alb Amacr Ammecr1l
Ang Apcs Apoa1 Apoa5 Apoc1 Apoe Asic3 Atp13a1 Atp5mc1 Atp5mc2 Atp5pb Atp6v0e2 Azgp1 Baat Bach1 Bmp1 Bsg C10h5orf15 C13h1orf115 C1qa C1qb C1qc C3 C4bpa C4bpb
C9h2orf69 Canx Ccl5 Cd14 Cd74 Cebpa Cela1 Cept1 Ces1c Cfi Chka Chpt1 Cideb Cldn3 Cmbl Cmpk1 Col18a1 Comt Cope Cops9 Copz1 Cox18 Cox5a Cox7b Cp
Cpn1 Cpt1a Cpt2 Creg1 Crot Csad Cstb Cth Ctsc Ctss Cxhxorf38 Cxxc5 Cyb5a Cycs Cyp17a1 Cyp1a2 Cyp2c22 Cyp2e1 Cyp3a18 Cyp3a23-3a1 Cyp4f6 Cyp51 Decr1 Dio1 Dmgdh
Dnaja2 Dnajc3 Dpyd Dstn Ebp Echs1 Eci3 Eef1b2 Ehhadh Eif3h Eif4a1 Emc3 Enpp1 Ephx1 Ephx2 Fabp7 Fgb Fkbp1a Fmo5 Folr1 Foxa2 Ftcd Fxyd2 Fyttd1 Gabarap
Gadd45a Galnt2 Gc Gch1 Gclc Gclm Gda Gdi2 Gjb1 Gk Glod5 Glul Glyatl2 Gne Gnpnat1 Gstcd Gstm1 Gsta3 Gstt3 Gucy1b2 Hacl1 Hadhb Hhex Hibadh Hmga2 Hmgcs1
Hoga1 Hp Hpn Hprt1 Hsd17b10 Hsd17b6 Hsd3b7 Ibsp Idi1 Il1rap Immt Inmt Pnp Klkb1 Kti12 Lamp1 Lcat Ldhal1 LOC120102456 LOC498277 Lrpprc Macroh2a1 Mag Maob Map2k1
Map3k12 Mfsd2a Mgat3 Mgst1 Mlycd Mrpl18 Mrpl50 Msmo1 Mst1 Mtarc1 Nedd8 Ninj1 Nipsnap3a Nlgn2 Npc2 Npm1 Nptxr Nsdhl Nudt4 Orm1 Os9 Osgin1 P4hb Paxx Pdcd2
Pdia4 Pecr Pfdn5 Pgrmc1 Plbd2 Plg Plrg1 Pon1 Pon2 Popdc2 Ppa1 Ppp1ca Ppp1cc Prdx1 Prodh2 Psma1 Psma2 Psma4 Psmb3 Psmb4 Pts Pxmp2 Rab11a Rab11b Rab5if
Rack1 Ran Rapgef4 Rbp1 Rdh16 Retreg1 RGD1561181 Rida Rita1 Rpl10a Rpl29 Rpl39 Rpl6 Rps17 Rps5 Rpsa Rrp15 RT1-Da Sar1b Sc5d Scarb1 Sccpdh Sdf2l1 Sdf4 Sec11a
Selenbp1 Selenof Selenop Sephs2 Serpina3c Serpina3m Serpina3n Serpina7 Sigmar1 Slc10a1 Slc14a1 Slc16a1 Slc25a20 Slc25a30 Slc27a2 Slc40a1 Slc66a2 Slc6a13 Slc7a9 Smpdl3a Snx5 Srm Srsf11 Ssx2ip Stmp1
Strip1 Sult1a1 SULT1C1 Sult2a1 Tacr1 Tgoln2 Tm4sf4 Tmed2 Tmem14c Tmem150a Tmem176a Tmem205 Tmem248 Tmt1a Tnfsf12 Tob2 Trim11 Tsku Tst Tstd3 Txn1 Ube2b Ube2g1 UGT1A6 Ugt2b15
Unc5a Uqcrc2 Wbp1l Ybx1 Yipf1 Ypel3 Zfx Zfyve21

Down-regulated or lower (291):
Aadac, Aadat, Abcb11, Acaa2, Acadl, Acadvl, Acly, Acox2, Acp2, Acsl4, Adhfe1, Adora3, Adtrp, Agxt2, Akr1c14, Alad, Alas2, Aldh3a2, Aldh6a1, Amfr, Anapc5, Ankrd13c, Aox1, Apoa2, Aqp5,
Araf, Arap1, Arhgef28, Tat, Atosa, Atp1b1, Atp5f1a, Atp5f1c, Atp5mc3, Atp5po, Atp6ap2, Atp6v0b, Avpr1a, Babam2, Bkgd, Bri3, Brox, Btg2, C2, C9, Ca3, Cavin3, Ccdc80, Ccl6, Cd1d1,
Cdo1, CES5, Chchd3, Cisd1, Cisd3, Clcn1, Col4a1, Cops4, Ctsf, Ctsh, Cul3, Cxcl12, Cyp2a2, Cyp2c11, Cyp2c6, Cyp7a1, Ddc, Derl1, Dgat2, Diaph1, Dlc1, Dnajc15, Dpp4, Dpys, Dus1l,
Echdc2, Eif5, Enpep, Epcam, Esd, Ethe1, F10, Fabp1, Fads2, Fahd1, Fahd2a, Fam98a, Fasn, Fbxo9, Fem1b, Fetub, Fmo1, Fst, Fth1, Furin, G0s2, G6pc1, Gamt, Gbe1, Gckr,
Gldc, Gnmt, Grhpr, Grpel1, Gsr, Gusb, H1f0, Haao, Hadh, Hao2, Herpud1, Hif1a, Hmgn1, Hnrnpm, Hrg, HSD3B, Hspa5, Hspa8, Icam1, Insig2, Ip6k1, Isca2, Itih3, Itih4, Ivd,
Jade1, Jun, Kank1, Kat2b, Kcna2, Kdelr2, Khk, Kmo, Larp4b, Ldha, Lgals8, Lhpp, Mal2, Manf, Map2k5, Marveld1, Mat1a, Me1, Minpp1, Mrfap1, Mrpl14, Mrpl15, Mrpl28, Mrpl9, Mrps16,
Mrps23, Mrps7, Mtarc2, Mtch2, Naxd, Ndufa5, Ndufaf8, Ndufb10, Ndufb11, Ndufb5, Ndufb8, Ndufs7, Nedd4, Nfib, Nipsnap1, Nit2, Nme2, Nnt, Notch2, Nr0b2, Nrep, Nt5e, Nudt7, Orc4, Pabir1,
Pacc1, Pah, Papss2, Pcca, Pck1, Pdia3, Pdk1, Peli1, Pemt, Perp, Pfdn1, Pfdn2, Pfkfb1, Pgap6, Phb2, Pitpnb, Pklr, Pmpca, Pmvk, Pnrc1, Pc, Prdx4, Prph, Psmb7, Psmc1,
Psmd2, Psmg1, Pth2r, Pxmp4, Qprt, Rab38, Rarres2, Rbbp7, Rcbtb2, Rdh7, Reep6, Reln, Retsat, RGD1565889, Rmi1, Rnase4, Rnf10, Rnf128, Rnls, Rpl10, Rpl23, Rps10, Rps19, Rps20, Rps3a,
Rps8, Rrp7a, Samm50, Scp2, Sdhb, Sds, Sec11c, Selenoi, Serp1, Serpina10, Serpind1, Sert1, Sf3b2, Slc19a2, Slc22a18, Slc25a25, Slc25a3, Slc38a2, Slc39a4, Slc39a8, Slco2b1, Smad5, Smim14, Snx3, Sod1,
Sparc, Spcs3, Spp2, Srd5a1, Srsf5, St3gal6, Stac3, Stard10, Stt3b, Sult1e1, Swi5, Taldo1, Tcp1, Tfam, Tfrc, Tmed7, Tmed9, Tmem256, Tmem50a, Tmem97, Tpt1, Trappc13, Tsc22d1, Tspan12, Tspan31,
Tubb4b, Ube2j2, Ubl3, Ubl4a, Uck1, Ugdh, Upb1, Urah, Vdac2, Vdac3, Vtn, Wfdc2, Xpo7, Xylb, Zfand6, Zfp36l1
